CPC014 HCC515 6H-t5323840-10.0
Homo sapiens, Enrichr library LINCS L1000 Chem Pert

Set type: genes differentially expressed after treatment with a drug or compound
Resource: https://clue.io/

Up-regulated or higher (46):
INVS, CDK10, DTL, PTK2B, ATP6V0C, EPOR, TBC1D1, APBA1, TBC1D31, ZNF10, CEP76, RMC1, AAK1, CASP6, NRG1, CD44, ARHGAP22, DMWD, AOX1, ARHGAP33, DNTTIP2, APAF1, GYG2, AMDHD2, IGHM,
ATRX, PAX8, CORO1A, MARS1, HOMER2, MELK, LMX1B, PRLH, SH3BP5, KCNF1, BMP10, HSPH1, PCLAF, BTK, TAFAZZIN, NUDT21, UTP14A, PHGDH, SNHG20, SLC14A2, ECEL1

Down-regulated or lower (26):
- DSP (desmoplakin)
- CD81 (CD81 molecule)
- P2RY14 (purinergic receptor P2Y14)
- DPT (dermatopontin)
- CLEC1B (C-type lectin domain family 1 member B)
- AKR1C1 (aldo-keto reductase family 1 member C1)
- ALDH9A1 (aldehyde dehydrogenase 9 family member A1)
- CSF2RA (colony stimulating factor 2 receptor subunit alpha)
- ALDOA (aldolase, fructose-bisphosphate A)
- ELK4 (ETS transcription factor ELK4)
- GFPT1 (glutamine--fructose-6-phosphate transaminase 1)
- DLEC1 (DLEC1 cilia and flagella associated protein)
- EP300 (EP300 lysine acetyltransferase)
- ANKRD12 (ankyrin repeat domain 12)
- SYNE2 (spectrin repeat containing nuclear envelope protein 2)
- CMAS (cytidine monophosphate N-acetylneuraminic acid synthetase)
- RBCK1 (RANBP2-type and C3HC4-type zinc finger containing 1)
- NR0B2 (nuclear receptor subfamily 0 group B member 2)
- PDE4DIP (phosphodiesterase 4D interacting protein)
- CLN3 (CLN3 lysosomal/endosomal transmembrane protein, battenin)
- RFC5 (replication factor C subunit 5)
- DGCR6L (DiGeorge syndrome critical region gene 6 like)
- CLEC2B (C-type lectin domain family 2 member B)
- BEX4 (brain expressed X-linked 4)
- APBB2 (amyloid beta precursor protein binding family B member 2)
- CUL9 (cullin 9)
